Gene list: ASS1
Organism: Homo sapiens
Source: Harmonizome dataset CM4AI KOLF21J CRISPRi Gene Perturbation Atlas
Set type: gene perturbation
Association: gene-gene perturbation associations by differential expression of gene A following perturbation of gene B
Measurement: gene expression by RNA-seq
argininosuccinate synthase 1. The protein encoded by this gene catalyzes the penultimate step of the arginine biosynthetic pathway. There are approximately 10 to 14 copies of this gene including the pseudogenes scattered across the human genome, among which the one located on chromosome 9 appears to be the only functional gene for argininosuccinate synthetase. Mutations in the chromosome 9 copy of this gene cause citrullinemia. Two transcript variants encoding the same protein have been found for this gene. [provided by RefSeq, Aug 2012] (NCBI Entrez Gene Database, 445)

Increased expression (261):
SLC39A12, LMX1A, AKR1C2, CYP2E1, CD86, PDCD1, CELA3B, POTEI, KLK15, CSF3R, SHISA7, TRPV5, PLEKHG7, EVI2A, CD160, ITGA11, GPR137C, TRAF3IP3, DNAJC22, VAX2, FXYD3, C3AR1, TMPRSS12, ZNF675, SPTLC2,
SPDYE4, KCNRG, PECAM1, HCRTR2, ZNF560, GIMAP8, PAX7, GPR20, MUSK, GDNF, HSD3B2, DMRTC1B, OLIG1, SSTR5, RFX6, JCHAIN, GPD1, HMX1, PRR29, TMEM132C, SLC10A5, NPR3, CD34, TMEM52B, CD300A,
PTK6, BIRC3, USP50, TMEM72, PCDHGA11, UMODL1, TTLL9, DPPA3, SPINK13, LBX2, SPINT4, PRRT1B, ADRB1, HNF1B, PLEK2, CAPN8, TACR2, PRR4, MYOC, DMBX1, MAL, TEX101, IFIT1B, PDC, ALX4,
CFAP97D2, H3C13, H4C15, CTXND1, TAFA3, LORICRIN, LBHD2, GIPC3, MCHR2, SOHLH1, IRF5, MAGEB1, PRB4, GPR52, CTRC, ASPDH, PGAM4, ZNF662, NDST4, PCDHB6, SSTR1, PNMA5, CASP4, GPR55, SCGN,
SLC6A4, CAPN13, OR2A25, KLF17, ZNF99, SLCO1B3, NDRG1, CFHR3, GJA3, COX4I2, SAMD11, TNFSF15, CRYBA1, POU4F1, GBX2, CNGB1, PRSS38, TP53AIP1, STAB1, HTR2A, ERMN, OR3A1, SERPIND1, BTG4, GOLGA8N,
KPNA7, FCN1, FOSB, GOLGA8T, DUOX2, TIGD2, OTOP2, RELN, IBSP, KLK7, THBD, LYL1, BCL2L15, SERPINA6, URAD, BAHCC1, GABRR2, CTRB1, CD28, HKDC1, MAP3K19, NKX6-2, PRSS54, PDK4, SSX3,
ITGAL, WFDC10A, ABCD2, OR10G3, TEX35, ITGAM, AQP1, RLF, RAD9B, PHOX2A, NEUROD2, TAS2R41, CD177, CREM, GALNT5, AGR3, IHH, ANKRD2, GCNT3, NUTM2D, PIK3C2G, GALNTL5, TRHR, NLRP8, ARFRP1,
C17orf78, SYTL3, RBAK, FCER1G, ANGPTL4, HMOX1, TENM2, SMAP1, NDUFS2, SP4, TMEM230, DNM1, SLC16A2, SEMA3F, GPR137B, SELENOW, SAMD3, RUMY4, MAP7, ADSS1, EFR3A, DHRS9, CYP2C19, RPL18A, ANKLE2,
CAPN7, NME5, BACC1, GPR157, CYB561, ELF2, UBE2Z, ALDOB, UPK1B, GPR75-ASB3, COXFA4, RASSF1, TARS3, PRICKLE3, BAHD1, YBX2, DCAF8, SIRT3, ANAPC5, WRAP73, ING5, SH2D5, CTNS, METRN, MKLN1,
SAMD13, RPL41, AP1G2, ARGLU1, SCAF1, TSPAN18, URB2, NAA38, GLUD1, CD99, MIOS, CCNQ, HARBI1, HS3ST3B1, PHACTR4, PCP4L1, HLA-G, SLC8A2, PSMD12, VPS26A, FASN, LRRK2, TWNK, TUBGCP6, ZNF395,
NTN4, RAB13, RBM26, INVS, CUEDC1, GTF2H2, CASP3, SPAG9, PROX1, TARS2, GLRX3

Decreased expression (146):
H4C13 CC2D2B PPP1R8 SDHD ICAM5 NINJ1 PKM LRRTM2 RBM17 SPTBN5 CRLF2 MST1R RASL11A PYGO1 UVRAG INTS12 ISYNA1 WIPI1 DBP RBM19 ASB13 AZIN1 EXOSC3 PODNL1 PRRX1
POTEJ SOX7 GPATCH2 SP6 BTBD19 RNF222 TMEM86A SPHK1 SLC39A4 KCNE2 ANKRD62 FER1L6 LOX CRHR1 NRIP2 ANGPTL8 PLPP4 CALR3 LY96 AMH SIGLEC15 ATP10B TEX53 PDE4C KLF4
ACER1 CIROZ PRB3 PTGDR2 AWAT1 LECT2 SEMG1 ZNF441 SIM1 SPRR2F PDF MEPE EMILIN3 FGF4 SREK1IP1 TMEM229B ZNF723 LOXHD1 PIGG SAP30L SPPL2A DDX60 THAP11 S100A2 SULT1A3
CERT1 PGAM1 THAP1 RUNDC3B RPGR IQSEC2 CYP27C1 CFAP96 ENC1 N4BP2L1 YKT6 CIBAR1 ERLIN2 HEY2 ACD FAR2 WBP2NL PLXDC1 RTN3 ELL3 CPD TIPRL SMN1 TPM3 PTPRB
ADM5 CPNE5 ZCCHC8 ASS1 MARCKSL1 S100A4 MEAK7 DMAC1 PPOX EIF3D TARBP1 C1QTNF12 RBM33 KLC4 TFAP2C UNG MIGA1 AGL ETS1 ERLIN1 ILRUN PIWIL2 TMEM186 C3orf70 FSTL1
ZNF704 TNS2 MKRN1 ADGRE2 NGFR TGM2 SSUH2 MRPL49 IQSEC3 ZNF316 FMNL2 LCN2 TUBB2B SEMA3D IRS1 SGSH RICTOR NPM1 MRM3 POLR2M CANX
